Pyrazinamide-1500 mg/kg in CMC-Rat-Liver-3d
Rattus norvegicus, Enrichr library DrugMatrix

Set type: genes differentially expressed in rat or human cells and tissues after a compound
Resource: https://ntp.niehs.nih.gov/drugmatrix/

Up-regulated or higher (295):
Abcc2 Acaa1b Acaa2 Acadm Acads Acat1 Acy1 Adi1 Adtrp Ahcy Akr1a1 Akr7a3 Ammecr1l Anapc11 Aox1 Apoa1 Apoa2 Apoa5 Apoo Arl8b Atp1b1 Atp5f1c Atp5f1d Atp5mc1 Atp5mc3
Atp5pb Babam2 Bckdhb C18h18orf32 C5l1 Cavin3 Ccdc167 Cd14 Cdc42 Cdh17 Cdip1 Cdv3l1 Cebpa Ces1e Chka Cks1b Cldn3 Clk4 Cmbl Cmc1 Cmpk1 Col18a1 Cops4 Cops6 Cops9
Cox7b Cpq Cpt1a Cpt2 Creg1 Cstb Ctsf Cul3 Cyb5a Cyp2a2 Cyp2c22 Cyp2c6 Cyp3a18 Cyp3a23-3a1 Dcxr Ddc Decr1 Dnpep Dpys Dram2 Dynll2 Ebpl Echs1 Ednra Eef1b2
Eef2 Egfr Eif2s1 Eif4a1 Eif4e2 Emc10 Emc3 Enc1 Ephx1 Esd Etf1 Ethe1 Exosc5 Fabp7 Fads1 Fads2 Fahd2a Fam162a Fcf1 Fkbp11 Fmo3 Fth1 Gamt Gars1 Gc
Gck Gckr Gpat4 Grpel1 Gspt1 Gsta2 Gstm1 Gsta3 Gstt3 Gtf2h5 Hacl1 Hao2 Hcfc1r1 Herpud1 Hhex Hmgcr Hmgn1 Hoga1 Hprt1 HSD3B Hspe1 Il6r Isyna1 Klf9 Lamp1 Lamtor2
Larp4b Litaf LOC100125365 LOC302085 LOC366772 Lurap1l Macrod1 Man2a1 Map2k5 Mfsd2a Mgat4b Mgmt Micos10 Mif Minpp1 Mpnd Mrpl11 Mrpl14 Mrpl16 Mrpl17 Mrpl28 Mrpl30 Mrpl9 Mrps23 Mrps33
Msrb1 Myh9 Naxd Ncoa1 Ndufa5 Ndufb10 Ndufb5 Nedd4l Net1 Nfib Ninj1 Nob1 Nop9 Npm1 Nqo1 Nr1i2 Nrep Nsun2 Nudt4 Nupr1 Osgin1 Oxa1l Pacc1 Pah Pawr
Pbld1 Pccb Pck1 Pdcd2 Pemt Per1 Pfdn1 Pfkfb1 Pgrmc1 Phb2 Pigr Pkdcc Plbd2 Plekhf1 Pnpla2 Pold4 Polg2 Prdx1 Prph Psma6 Psmb3 Psmb7 Psmc4 Psme4 Pxmp2
Pxmp4 Rab11a Rab5if Rarres2 Rbbp7 Rcl1 Rdh16 Retreg1 RGD1563521 RGD1564906 Rnf10 Rnf130 Rpl10 Rpl10a Rpl12 Rpl39 Rps10 Rps11 Rps15 Rps19 Rps3a Rps6 Rpsa Sar1b Sdhb
Sds Sec22b Selenbp1 Selenof Selenop Selenow Sephs2 Serpina11 Serpina3n Serping1 Slc22a1 Slc22a18 Slc25a10 Slc25a25 Slc25a30 Slc38a2 Slc38a3 Snrnp25 Snx3 Socs2 Sod1 Son Sqor Srsf5 St3gal6
Stac3 Sult1e1 Tars1 Tbca Tcea3 Tcp1 Timcc Timm13 Tm4sf4 Tmem126a Tmem14c Tmem176a Tmem256 Tmem97 Tob2 Trak1 Trim28 Trir Tsku Tst Tubb4b Txn1 Ubald1 Ube2b Ubl3
Ugdh Ugp2 Upb1 Use1 Usp3 Uxt Vdac2 Vmp1 Wbp1l Wbp2 Wdr18 Wdr83os Yipf1 Ythdf1 Zfand6 Zfp189 Zfp354a Zfp598 Znrf1

Down-regulated or lower (305):
Aadac, Aadat, Abcc6, Acad8, Acadl, Acadvl, Acly, Acox2, Acp2, Acss2, Adh1c, Adhfe1, Adora3, Adss2, Agpat2, Aif1, Akap4, Akr1c14, Akr1d1, Alad, Alb, Aldh3a2, Amacr, Amfr, Ang,
Ankrd46, Apcs, Apoc1, Apoe, Araf, As3mt, Asgr1, Asgr2, Atp5mc2, Atp5mf, Atp6ap2, Atp6v1a, Atp6v1c1, Avpr1a, Baat, Banf1, Bkgd, Bri3, C1h19orf12, C1qa, C1qb, C1qc, C1s, C2, C3,
C4bpa, C4bpb, Ca3, Ca5a, Capn15, Carhsp1, Ccl6, Cd74, Cdc50a, Cdh1, Cdo1, Cfi, Chpt1, Churc1, Cideb, Clec4a3, Clp1, Comt, Cox5a, Cpb2, Cpeb4, Cth, Ctss, Cxcl12, Cycs,
Cyp1a2, Cyp2c11, Cyp2e1, Dapk1, Dhrs1, Dlc1, Dmgdh, Dpp4, Dpyd, Dstn, Dynll1, Ei24, Enpep, Enpp3, Erp29, Etnk1, F10, Faap24, Fabp1, Fasn, Fbp1, Fbxo7, Fbxo9, Fcgrt, Fem1b,
Fetub, Fgb, Fmo1, Fmo5, Fuca1, Furin, G0s2, G6pc1, Gabarap, Gbe1, Gchfr, Gdi2, Ghdc, Gk, Glod5, Glul, Gnmt, Gnpnat1, Grhpr, Grn, Gucy1b2, Hadhb, Hmga2, Hnrnpk, Hnrnpm,
Hp, Hrg, Hsd17b12, Hsd17b6, Hspa5, Hspa8, Ibsp, Icam1, Id2, Id3, Ifngr1, Immt, Inhbe, Inmt, Inpp5d, Insig2, Irf1, Irf7, Irf9, Isca2, Itih3, Itm2c, Jade1, Kank1, Kcna2,
Kdelr2, Khk, Pnp, Lcat, Ldha, Ldhal1, Lgals3bp, Lgals8, Lipc, Lman1, LOC100910973, LOC120101643, LOC685548, Lrpap1, Lypla1, Macroh2a1, Mag, Maob, Map4k3, Mat1a, Mat2b, Mbl1, Mdh2, Mgat3, Mgst1,
Mpc1, Mrpl18, Mrps5, Mrps7, Msmo1, Mst1, Mtarc2, Nap1l4, Ndfip1, Ndufb7, Ndufb8, Ndufs2, Ndufv2, Nedd4, Nfe2l2, Nipsnap3a, Nlgn2, Nme2, Nnt, Npc2, Nptxr, Nr1h3, Nsdhl, Nt5e, Oaf,
Oas1k, Os9, P4hb, Pabir1, Pdcd6ip, Pdia3, Pecr, Pef1, Pfdn5, Pgam1, Pgk1, Pklr, Plg, Pmpca, Pc, Pon1, Pon2, Popdc2, Ppa1, Ppp1r3c, Prkd3, Prodh1, Prodh2, Psma2, Psmb10,
Psmb9, Psme1, Pts, Rbis, Rbm39, Rbp1, Rdh7, Rfc1, RGD1309362, RGD1561181, RGD1565157, RGD1565889, Rida, Rnase4, Rpl29, Rpl32, Rpl35a, Rpl6, Rps17, Rps8, Rsl1d1, RT1-Da, Sc5d, Scp2, Sdc2,
Sdhd, Serpina10, Serpina3c, Serpina3m, Serpind1, Sert1, Shfl, Shmt2, Slc10a1, Slc19a2, Slc27a2, Slc34a2, Slco1a1, Slpi, Smad5, Smpd1, Snw1, Spp2, Srd5a1, Srsf11, Stag1, Stat2, Stbd1, Sult1a1, SULT1C1,
Sult2a1, Swi5, Tacr1, Tfrc, Tgm2, Tgoln2, Tm9sf2, Tmed2, Tmed7, Tmem50a, Tmpo, Tpt1, Tsc22d1, Tspan12, Ttc13, Ttn, Tyrobp, Ube2l6, Ugt2b15, Uqcrc2, Uqcrh, Urod, Uso1, Usp18, Usp33,
Vdac3, Vps51, Yipf5, Zfhx4, Zfp36l1
